Gene set: CPC005 A549 24H-trifluoperazine dihydrochloride-10.0
Species: Homo sapiens
Database: Enrichr library LINCS L1000 Chem Pert
Set type: genes differentially expressed after treatment with a drug or compound
Resource: https://clue.io/

Up-regulated or higher (7):
- ABCA4 (ATP binding cassette subfamily A member 4)
- CIZ1 (CDKN1A interacting zinc finger protein 1)
- CLTA (clathrin light chain A)
- DICER1 (dicer 1, ribonuclease III)
- GHR (growth hormone receptor)
- HTR3A (5-hydroxytryptamine receptor 3A)
- NOTCH1 (notch receptor 1)

Down-regulated or lower (6):
FAM234B, HCN2, DHRS2, AGL, HLA-DRA, ATP5MG
